Organism: Homo sapiens
Source: Enrichr library LINCS L1000 Chem Pert
Set type: genes differentially expressed after treatment with a drug or compound
Resource: https://clue.io/

Up-regulated or higher (89):
ACO2, AKR1B1, AMDHD2, ANKRD10, AP2S1, ARHGAP28, ARHGAP33, ARHGAP35, ARID1A, ATG3, ATP11A, ATP8A1, AURKA, BAP1, BBX, BCL6, BCLAF1, BEND5, C11orf71, C6orf62, CA14, CALU, CCDC59, CCNC, CD44,
CH25H, CHD8, CHGA, CKB, CLTB, CMPK1, CNOT6, CNPPD1, CNPY2, COCH, COL2A1, COPZ2, CPNE3, ECH1, EGFR, ELOVL2, EN1, FBXW10B, FGA, GCFC2, GEMIN4, GJD2, GPR107, GRIN2A, GULP1,
H2AC11, HCG4B, HEMK1, HNF4G, HNRNPA3, HNRNPAB, HOMER2, JPT2, KIF2C, L1CAM, LINC00588, MTCL1, MYOZ2, NABP1, NOS3, NPTN, NPTX1, NUSAP1, OTOF, PHKB, PKP3, PLPBP, PLXND1, POU5F1P4, PPP1R17,
PRCP, PRY, PWP1, RAB3GAP2, RBMS1, SH3BP5, SPR, SYK, TRIM13, UTP14A, XBP1, XPNPEP1, ZC3H7B, ZNF91

Down-regulated or lower (91):
- ACTL7A (actin like 7A)
- ADAR (adenosine deaminase RNA specific)
- ADAT1 (adenosine deaminase tRNA specific 1)
- AHCYL2 (adenosylhomocysteinase like 2)
- AIF1 (allograft inflammatory factor 1)
- AKAP13 (A-kinase anchoring protein 13)
- ALDH9A1 (aldehyde dehydrogenase 9 family member A1)
- ALDOA (aldolase, fructose-bisphosphate A)
- AMIGO2 (adhesion molecule with Ig like domain 2)
- APC2 (APC regulator of Wnt signaling pathway 2)
- APMAP (adipocyte plasma membrane associated protein)
- ATRAID (all-trans retinoic acid induced differentiation factor)
- B3GALT1 (beta-1,3-galactosyltransferase 1)
- BBLN (bublin coiled coil protein)
- BCAT1 (branched chain amino acid transaminase 1)
- C2CD2 (C2 calcium dependent domain containing 2)
- CALY (calcyon neuron specific vesicular protein)
- CANT1 (calcium activated nucleotidase 1)
- CAPN1 (calpain 1)
- CAPN3 (calpain 3)
- CAPRIN1 (cell cycle associated protein 1)
- CCDC144A (coiled-coil domain containing 144A)
- CDC14B (cell division cycle 14B)
- CDH15 (cadherin 15)
- CDK7 (cyclin dependent kinase 7)
- CENPC (centromere protein C)
- CLEC1B (C-type lectin domain family 1 member B)
- CLUL1 (clusterin like 1)
- COPS7B (COP9 signalosome subunit 7B)
- CORO1A (coronin 1A)
- CPNE6 (copine 6)
- CPOX (coproporphyrinogen oxidase)
- CTAG2 (cancer/testis antigen 2)
- CTNNAL1 (catenin alpha like 1)
- CTSE (cathepsin E)
- CTSZ (cathepsin Z)
- DDX6 (DEAD-box helicase 6)
- DHX29 (DExH-box helicase 29)
- DHX9 (DExH-box helicase 9)
- DNAH17 (dynein axonemal heavy chain 17)
- DOCK6 (dedicator of cytokinesis 6)
- DRAP1 (DR1 associated protein 1)
- DSP (desmoplakin)
- EI24 (EI24 autophagy associated transmembrane protein)
- ELK4 (ETS transcription factor ELK4)
- EML3 (EMAP like 3)
- ENPP1 (ectonucleotide pyrophosphatase/phosphodiesterase 1)
- FAM193B (family with sequence similarity 193 member B)
- FAP (fibroblast activation protein alpha)
- FCER2 (Fc epsilon receptor II)
- FGF18 (fibroblast growth factor 18)
- GJB3 (gap junction protein beta 3)
- GNPAT (glyceronephosphate O-acyltransferase)
- HAND2 (heart and neural crest derivatives expressed 2)
- HLA-DRA (major histocompatibility complex, class II, DR alpha)
- IDUA (alpha-L-iduronidase)
- IFT74 (intraflagellar transport 74)
- IGF2R (insulin like growth factor 2 receptor)
- IL1B (interleukin 1 beta)
- INF2 (inverted formin 2)
- ITGB4 (integrin subunit beta 4)
- ITPK1 (inositol-tetrakisphosphate 1-kinase)
- LBR (lamin B receptor)
- MAP4K4 (mitogen-activated protein kinase kinase kinase kinase 4)
- MCTP1 (multiple C2 and transmembrane domain containing 1)
- MEAK7 (MTOR associated protein MEAK7)
- NFKBIE (NFKB inhibitor epsilon)
- NOP14-AS1 (NOP14 antisense RNA 1)
- NR4A3 (nuclear receptor subfamily 4 group A member 3)
- NRAS (NRAS proto-oncogene, GTPase)
- PCBD1 (pterin-4 alpha-carbinolamine dehydratase 1)
- PLS1 (plastin 1)
- PLSCR1 (phospholipid scramblase 1)
- PRB1 (proline rich protein BstNI subfamily 1)
- PTK2B (protein tyrosine kinase 2 beta)
- PTPRC (protein tyrosine phosphatase receptor type C)
- SESN1 (sestrin 1)
- SHLD2 (shieldin complex subunit 2)
- SNHG20 (small nucleolar RNA host gene 20)
- ST8SIA2 (ST8 alpha-N-acetyl-neuraminide alpha-2,8-sialyltransferase 2)
- TAT (tyrosine aminotransferase)
- TBX3 (T-box transcription factor 3)
- TMCO1 (transmembrane and coiled-coil domains 1)
- TMEM230 (transmembrane protein 230)
- WSB1 (WD repeat and SOCS box containing 1)
- YRDC (yrdC N6-threonylcarbamoyltransferase domain containing)
- ZMIZ1 (zinc finger MIZ-type containing 1)
- ZNF586 (zinc finger protein 586)
- ZSCAN18 (zinc finger and SCAN domain containing 18)
- ZSCAN2 (zinc finger and SCAN domain containing 2)
- ZSCAN5A (zinc finger and SCAN domain containing 5A)

Gene set: CPC016 A549 24H-strophantine octahydrate-10.0
